# CPC019 VCAP 24H-bjm-csc-19 brd-k92817986-10.0

Organism: Homo sapiens
Source: Enrichr library LINCS L1000 Chem Pert
Set type: genes differentially expressed after treatment with a drug or compound
Resource: https://clue.io/

Up-regulated or higher (59):
ERG28 DNAH9 JUN RBM15B PTPRC EPS8 CPA4 APIP EBNA1BP2 KLF15 DRD2 CABP5 COX7B PPARG PPP6R1 DCAF10 PMP22 STXBP2 GYS1 ZSCAN2 NPBWR2 CTF1 BCR ERLIN1 HSD17B11
CRBN ARID5A FERRY3 HEMK1 C2CD5 ADH5 CCKAR GRID2 CYLD H3C11 ZSCAN18 SNCA CD55 RRP8 FAM234B MNAT1 BMP3 CBLL1 CDHR1 COX7A2 MVB12B CALM1 FBXL12 ADRA2A DHRS2
ASRGL1 CLN8 CDKN2D APRT COL8A2 CREB1 AKT1 MAIP1 DYNC2LI1

Down-regulated or lower (25):
- CADM4 (cell adhesion molecule 4)
- AHCYL2 (adenosylhomocysteinase like 2)
- EED (embryonic ectoderm development)
- C19orf53 (chromosome 19 open reading frame 53)
- ITGB3BP (integrin subunit beta 3 binding protein)
- CHMP6 (charged multivesicular body protein 6)
- ADGRE3 (adhesion G protein-coupled receptor E3)
- PIK3R3 (phosphoinositide-3-kinase regulatory subunit 3)
- DNAJC9 (DnaJ heat shock protein family (Hsp40) member C9)
- CREBL2 (cAMP responsive element binding protein like 2)
- DNAJC1 (DnaJ heat shock protein family (Hsp40) member C1)
- CHRNA4 (cholinergic receptor nicotinic alpha 4 subunit)
- NOTCH1 (notch receptor 1)
- HNRNPL (heterogeneous nuclear ribonucleoprotein L)
- CNOT4 (CCR4-NOT transcription complex subunit 4)
- CDK2 (cyclin dependent kinase 2)
- CDC25A (cell division cycle 25A)
- CDC16 (cell division cycle 16)
- GUCY1A2 (guanylate cyclase 1 soluble subunit alpha 2)
- H2AC6 (H2A clustered histone 6)
- TGFBR2 (transforming growth factor beta receptor 2)
- FOLH1 (folate hydrolase 1)
- ALOX12B (arachidonate 12-lipoxygenase, 12R type)
- CIAPIN1 (cytokine induced apoptosis inhibitor 1)
- KIFBP (kinesin family binding protein)
